ST6GALNAC4
Homo sapiens, CM4AI KOLF21J CRISPRi Gene Perturbation Atlas, Harmonizome

Up-regulated genes (214):
CPN2, LHX2, ACE2, CCR3, CFAP206, CBFA2T3, MATR3, NGB, ALDH8A1, CEL, LCN12, RUMY4, SPINT4, ADAMTSL5, SPDYE9, MS4A18, KCNV1, GHITM, DDN, MRM2, SLC7A8, SUFU, DNAH8, ZBED6, SYT4,
PRKCZ, CXCL2, CFP, BCO1, NPIPB2, WFDC9, CLRN1, DBH, RPP25, TCHH, DEFB107B, ZNF593OS, ITGB1, FOXC1, ZG16, RRAD, SRA1, SCGB2B2, CDHR5, IL19, THY1, UBE2U, KCNJ1, WNT11, UBQLNL,
CSF1, NXPH4, ADPRHL1, KRABD1, CPA5, BTNL2, UTS2R, SLC5A1, TSPO2, PDCL2, IFIT2, PSMA3, ERP27, GPR55, CYP26B1, LRRN4CL, TMPPE, CD34, SPI1, MAG, TAS1R1, KHDC1L, LPO, SLFN5, TNR,
DCN, RSAD2, C1orf35, FGF16, CTAGE15, STYXL2, DQX1, DLX5, COX7B2, SERPINI2, HGD, CCNB3, PSG3, VCX3B, TRADD, CRYBB2, C6, IL23R, S100A16, HRG, TP53INP2, BCL2L15, MSLN, FAM186A, GATA6,
SLC10A5, DLX4, SPRR2F, PCDHA6, PHOSPHO1, SPDYE14, TTC21B, CST1, PMP2, WT1, UGT1A6, NR2E1, OTULIN, VSIG8, MT1A, COLEC10, ELOVL3, GATD3, PDE6C, PDE7B, RABEP1, SLC32A1, KCNJ8, BORA, SLC1A6,
ZBED5, PYCR1, GJB1, GJB3, ZNF843, UCN2, RHOXF2B, UBE2D3, DMP1, FRK, GRM6, MEPE, TNS4, TAS2R10, RP1, FFAR4, MS4A6E, NOX3, RNASEH1, PMAIP1, MILR1, WNT7A, C20orf202, CD38, SLC22A25,
HPR, DNAAF8, OOSP3, TEX53, CLEC14A, LTA, PTCHD3, BOD1L2, LOC124906892, STX11, TEKT1, C11orf96, KCNF1, ANKRD34A, SLC36A3, REDIC1, SRSF11, ACR, SST, NDST4, OR2AG1, DYNLT4, GJA4, GNAT3, CEP78,
NDUFS5, UTS2, OR1L6, DEFB136, C18orf63, RNASE11, SERPINA12, MYOCOS, C17orf113, LCAT, SLC6A1, LACTBL1, UGT2B17, ITK, MAPKBP1, H2BC3, TTLL8, ANKLE1, TTC24, LY6K, C2orf80, ADRA1B, S100G, GNRH2, ACKR5,
OR10A2, IGFL3, TRPV6, ATP2B3, CSNK2A3, PDE1B, COL20A1, TUBA4B, GGN, CD244, INSM1, CPSF4L, SPTBN5, C22orf31
